Gene list: A-Vietnam-1203_CIP048_RG4-2004(H5N1)NS1trunc124_1day-MOI-10^4_None_GSE44445
Species: Homo sapiens
Database: Harmonizome dataset GEO Signatures of Differentially Expressed Genes for Viral Infections
Study: GSE44445
Link: http://www.ncbi.nlm.nih.gov/geo/query/acc.cgi?acc=GSE44445
Set type: virus perturbation
Association: gene-virus associations by differential expression of gene following viral infection
Measurement: gene expression by microarray

Increased expression (300):
CECR2, SHC3, EFR3A, MAD2L2, GJB4, VMP1, PEX5L, PRKCE, SLC25A46, PSMA2, ACSM2A, CA10, TMEM184B, ABRAXAS2, GTPBP8, PARP10, OLFM1, PTPRO, OR2A5, EPPK1, GJB2, APOA1, TNFRSF8, DCUN1D3, KLK11,
ANKFY1, ACSM4, PDE1A, GPR82, CORO2A, ATG9B, TMC7, IL2RA, TAL2, OVOL1, SLC32A1, TGFBI, HOXC8, TH, ADAR, CTTNBP2NL, FCGR2B, TLCD4, ZIC2, ISOC1, GPR150, C16orf95, LRP8, USP42, EGFL6,
CHRNA4, OSMR, OGFR, DSC3, DHX58, RFC5, ARK2N, PLA2G4C, CLTRN, GPR179, SERPINA3, SOCS2, RNF220, CRTAC1, SLC24A4, CDX1, PIWIL2, CAPZA2, SPATS2L, RSBN1, FPR2, MCM9, IRF9, TRIM26, SLC71A1,
CLCA4, YTHDF3, CCN5, ARG2, FER, SDHAF3, ASB17, GRM5, TNFSF13B, OR6N1, PHOX2B, ZNF593, GABRG2, PML, LOC646862, LRRC55, VAPA, CSTB, LOC728637, SLC1A6, TICAM2, OR4D6, TREX1, BPI, NIP7,
PNPT1, WDR19, OR13G1, SLA, EPB41, UTP3, RAD51AP1, NUS1, TOR1AIP1, LRRIQ3, CCDC7, TMEM248, RB1, FOXRED1, CABLES1, RNF38, MBL2, TIMD4, CLHC1, GNA14, RNF214, PFKFB2, UBE2T, RIGI, FYCO1,
CDC20B, MAEL, TMX3, CRYGC, ABO, PARP3, RAB23, ANKRD17, IL1RAP, TFPI, NRXN1, EGFR, MMP7, CDH7, SLC8A1, RBP3, NABP1, CATSPER3, TAS2R1, CCL2, OLFM4, HRH2, OR6B1, LPIN2, RETNLB,
PIM3, HOXB9, SPATA19, OR2M5, WBP2NL, MAP2K1, GBGT1, ASCL3, CD47, RTP4, MPZL3, ASB4, TMEM106A, ECE2, KRTCAP3, ASAH2, PARP14, SLC25A22, KIF17, SHISA5, DLX2, C16orf86, IGHMBP2, LRMDA, PPA1,
TTPAL, SPP2, IKBKG, ITIH1, BRIP1, GRIA2, SLC5A1, PDE6C, KRT12, TMED7, VTI1A, RASL10B, RIPK1, TNKS2, XAF1, TSR1, GABRA2, SERPINA10, PTK6, ADGRB2, NMU, B4GALNT3, STOML1, LIPM, MS4A2,
BNIP2, IRF7, CPSF4L, EIF2AK2, H3C4, NUP98, CITED4, GPR33, QSOX1, PRUNE2, CAST, DAB2, IFI35, MS4A13, RNF2, PTP4A1, ATF6, NR2E3, HCRTR2, CCNY, DLX6, PFKFB3, LCP1, TRAFD1, FUT4,
JPH3, E2F8, PPP1R14D, ISG20L2, ILRUN, SRFBP1, ATP6V1G3, RPE, TP53INP1, LOC285423, CABS1, USP18, ZNFX1, CSF1, CCP110, GGT5, RPTOR, LRRTM2, OASL, COBLL1, PLXNA2, MCM10, CHD9, IRGC, JAKMIP3,
GADL1, GPX5, FNDC8, GPHN, CBLIF, ISG15, BCLAF3, N4BP1, DUOXA2, ARHGAP26, MPP1, WEE2, CYRIB, FAM131B, EXOSC3, CRTC1, TRNT1, CLEC4D, CDK1, LDHA, OR9Q2, RPS20, RNASET2, SLC7A1, MTHFD2,
RESF1, ADGRG7, NT5C1B, SGK1, SSR3, ITPRIPL2, RBM41, MOCOS, KRTAP3-3, DDX24, AP3M2, BTBD17, NKX2-2, SLC12A3, LEFTY2, CLSPN, DACH1, EIF3A, ADGRE1, LRRC59, ELAVL4, CYP1B1, SCYL2, WASF2, NUDT13

Decreased expression (300):
SLAIN2, CIMIP2B, USP48, FNBP1, CDKN2A, PARP1, RUSF1, CHRNA3, DSTN, DBX2, SLC17A5, BRAF, RPS2, PPP1R42, AMMECR1L, CAPS2, MYH13, CASKIN1, SLC60A1, OR51T1, BIN1, SHOX2, RNF133, ZSCAN18, PGP,
MPHOSPH8, CNPY1, ALOX15B, MAB21L1, PROX1, UHRF2, ODAPH, GDPD4, TERF2IP, TMPRSS6, YARS2, KCNF1, SMARCD2, LTN1, FKBP6, ANO3, TTC38, RET, SLC30A10, PAX3, HLTF, TACO1, DPPA4, ZNF655, CTDP1,
TMEM245, NDUFB5, ZNF706, HOXA11, XK, TULP2, WASHC1, OR2AG2, GBX2, MFAP3L, NCALD, EEIG1, DIXDC1, PLEKHA5, HOXB1, GSK3B, CCDC17, DCUN1D2, CFAP57, PKHD1, MCM8, SRR, GLT8D1, SLC39A4, RIC8A,
FABP9, SLC22A3, ARPC1A, PRSS8, LIN28B, NEDD9, HABP4, TMEM63C, CHML, XPR1, ADGRF4, SIGLEC8, CNIH3, PAN3, ING1, AGPAT5, RFWD3, PCLO, OTX1, LAMTOR1, FREM2, EPO, CACNA1B, GSPT1, MRPL49,
ORMDL1, MPHOSPH9, LYSMD1, WDR35, EFNA2, SMAD5, TRPC4AP, PNLIPRP2, TBX22, PHF8, GXYLT2, ANKRD53, ITFG1, CTDSP2, NBR1, AADAT, RGS9BP, CXXC4, THEM5, IGFBPL1, HCN3, BRWD1, ZMYM3, TREH, TGFBR1,
PPP2R5B, DNAJB2, DHX57, HSBP1, DIP2B, IL1R1, GRID2, GNAL, TMEM64, FBXL2, IZUMO1, MORC4, ALAD, LHX9, MMEL1, STK26, ADGRB3, WDR17, TOM1L1, MTTP, KCNT2, OR8B4, OR7C1, CCDC12, GDNF,
SPATA4, HCFC2, PTTG1IP, MTNR1A, HYAL4, WTIP, AHCY, VANGL2, TMEM132B, ANO4, STIL, SLC35D4, DAP3, IRS1, NR2F2, DCDC2, PACC1, XRCC2, KIFAP3, CYB5R2, FSD2, SMAD4, RNF32, KLHL4, APOB,
EPHA5, GTF2A1L, CD28, HABP2, ARMC10, TRPM3, DSC1, PPM1B, OR13F1, CHCHD7, DCC, DYNC2H1, PEG10, DNAJC11, SPATA3, PRR9, NDUFS3, APH1B, ENSA, MSX2, PRTG, MSL1, SRD5A2, CHD6, TMEM50B,
NIBAN3, NIT1, SLC38A9, USPL1, PPP2R2B, SPAST, HS6ST2, ETS1, FAR2, SOX30, ADCY1, CCDC157, SNCB, SEMA6D, SETD7, CLCN3, POLH, MED22, UNC93A, SERTAD2, ESCO2, PYCR1, UBE2H, SACM1L, ZDBF2,
PRICKLE3, YIPF5, GNMT, PTPRM, AGXT2, SWI5, MYCT1, PHTF1, CINP, TKTL1, ATR, SERPINE2, ZMYM5, STARD3NL, DLX1, TOR2A, INTS6, RANBP6, WWOX, AMZ1, GLCCI1, PIK3C2B, PGRMC2, TRAPPC3, TEKTIP1,
ENTREP2, TIA1, STARD4, NPC1, RHOT1, OPN4, ZNF426, RRM1, CNTN2, AMOT, SP9, TRIM27, SIRT6, PROX2, FGF22, CAPZA3, PPARGC1B, ANKRD6, ZBTB1, ME2, USP27X, WIPF2, BAMBI, WDR13, AGGF1,
CCDC22, OCM, CDC23, CAMK2A, PHF21A, COG4, NR2E1, RGS3, ADAD1, SCG2, CD9, TESK2, ASRGL1, RFX7, HGD, EPHA10, TM4SF19, WDR90, LEP, MAP6D1, VAX1, IZUMO1R, RPS11, CFAP161, MPRIP
